# BF-77-FT23_0.01uM

Organism: Homo sapiens
Source: Harmonizome dataset NIBR DRUG-seq U2OS MoA Box Gene Expression Profiles
Set type: drug perturbation
Association: gene-drug perturbation associations by differential expression of gene following drug perturbation
Measurement: gene expression by RNA-seq

Dose=0.01uM, trans-Ned 19, Nicotinic Acid Adenine Dinucleotide Phosphate (NAADP) Antagonists targeting TPCN1, TPCN2 (Novartis, 1427628)

Increased expression (2):
TMEM258, RPL28

Link: https://pubchem.ncbi.nlm.nih.gov/compound/1427628
